Perturbed factor: SOX11 (DataSet_01_213)
Organism: Homo sapiens
Source: KnockTF
Method: differential expression after knockdown or knockout of a transcription factor or cofactor; direction is not given

Most changed genes, in the source's order (500):
FGF9, SOX11, TFEC, ASAP2, RNASE6, GPR183, GPM6A, SERPINE2, TMEM163, RBFOX3, LY96, CRACD, IGFBP2, CX3CR1, WASF1, PODXL, PLAAT4, NCF2, GLDC, CSGALNACT1, SCN3A, SELL, SIM1, EBF1, BEX3,
FCGR2B, NLRC3, METRNL, FNBP1L, CLEC4C, MARCKSL1, KYNU, PECAM1, BLVRB, MPEG1, PLBD1, GPR146, STAP1, OAS1, ARPC3, PYGL, NFIL3, ADM, SLC46A3, SFN, RGS2, MEX3B, PGM1, NT5E, ZC3H12D,
FMNL2, ROR1, CNR1, RHOBTB1, TLR1, SLA, PHB2, TTC8, MDK, TBC1D9, VPREB1, HOMER1, PRR18, GOLM1, DDHD2, ALOX5AP, LBH, MX1, ANKRD36B, TOX2, GNPDA1, HNRNPUL1, SH3KBP1, COL18A1, ACY3,
CCR3, TRIM55, CST6, MX2, FCRLA, CBR3, ZNF431, LHFPL2, CDC42EP3, ETFB, ZNF556, DOK5, NRIP1, GUCY2C, VAMP8, CRIP1, RHOBTB3, JAG1, NCF4, SUMF1, PHC1, MLLT11, SMAD9, JAZF1, TPST2,
SMARCE1, BST2, TANC1, SLAMF7, FBXO16, ZNF519, CTH, RBMS1, IL10RA, LRP11, KCNN2, BNIP3L, IKZF3, TDRD7, COPS7A, GTF2IRD1, MAP1B, SESN1, TLR10, MAN2B1, DHRS7B, FRK, SPAG4, BNIP3, AMN1,
FKBP2, KISS1R, CORO2B, BACH2, DDOST, DNMT3B, CDC25B, FAM43A, RTL6, CTSS, CD72, S100A11, DACT1, FIG4, SMAD1, CAV1, IL10RB, MEX3A, PHF14, GLIS2, BIN2, MLC1, GJC1, C2orf76, ESCO1,
JDP2, SBK1, KBTBD8, RAB40B, TOP6BL, DBN1, HSD17B8, GNAZ, PRSS2, PRKACB, ANKRD46, PREB, TMEM205, PLEKHA7, ISG20, ZNF618, SRA1, TRAPPC1, TEX2, DEF8, ARL16, MAP4K1, IL6R, ACOX3, SUMF2,
TEAD4, RAB37, FCRL5, CYB5D2, ENPP4, CPNE2, KIF21B, CD1D, FTH1, SMAGP, PHPT1, ZMYM1, EEIG2, ITM2A, DTX3L, PSMA8, S100A4, ASL, SATB1, LCK, ORMDL2, CFAP119, FARP1, FBP1, BRMS1L,
QPRT, SAMTOR, CD69, NPC2, VANGL2, IRS2, KMO, MOCS2, SAMD13, EZH2, PELI2, ZBED3, EEF1A2, S100A6, LRP6, SVIL, IL10, TPRG1L, MATCAP2, ZSWIM6, NAXE, IFITM1, KCTD3, LOC286367, COMMD1,
EFNA4, TCF19, WWP1, ROMO1, MIRLET7D, NDFIP1, KPTN, APOBEC3C, SFRP5, EGR2, TUBB2B, MNS1, MAP4K4, VNN2, ATL1, SERTAD2, SESTD1, TM6SF1, ARPC1A, EMP3, ZNF195, MAP3K5, ID2, MYDGF, GPC2,
AMPD1, MYH10, USP18, KRT10, PAPSS1, PLP2, MTFMT, SELPLG, IQSEC1, MVP, YIF1A, GPD1L, PIK3C2B, TRAF3IP3, NIPSNAP3A, KIAA1549, THBS4, DCTN3, HLA-DPB2, LACTB2, LTB, MOCOS, HINT2, MPV17, CD86,
PSAP, CPT2, SNRNP25, COG7, E2F5, TRAF5, LOXL1, ISOC2, RPPH1, SLC38A1, NDUFB10, COX6A1, RAB33A, GSTZ1, PLAG1, ALDH2, GRN, ZNF165, GYPC, ICAM2, RRAS2, ITGAL, SDF2L1, BSPRY, SSPN,
MYCBP2, EPSTI1, BACE2, GLUL, KIF2C, GNLY, ZNF43, NFU1, NAPA, ITPR1, AOC3, SLC16A4, SOCS6, ANXA4, MGMT, PLEKHG4B, ABHD15, ITPKA, FUCA1, DNASE1L3, MYB, KCNN3, SACS, HSCB, GPR137B,
SEMA4C, CAPG, ATP9A, PVRIG, ZMPSTE24, ASPM, FDXR, FOXO1, CDCA7, SAT2, WHAMM, SLC9A7, LAGE3, ALKBH6, HCK, NAGK, HMGB3, RAB36, TSLIG3C, LYSMD2, CKLF, PLAC8, CHST11, LOC145474, DSTNP2,
WIPI1, CSRNP1, ATG4A, ORAI3, ATP6V1A, TCL1B, TNIP2, CD58, SERTAD3, NRTN, C1orf198, PRKAR2B, ARL11, HPCAL1, CBX7, PLOD1, CXADR, PPP4R1, PEX7, METTL8, H2AC16, SCARA5, USP45, CPEB1, FECH,
GADD45A, ZFR, CFAP36, HVCN1, TIAM1, CBFA2T3, PDSS2, IFIT3, TSPAN31, OGFRL1, RNF135, STUB1, EML6, MTRES1, SERPINB6, ALKBH4, PRKCZ, ZNF782, ENTPD1, CLMB, SLAIN2, SNX17, ACSF2, DENND11, AGFG1,
CMTM7, ETFRF1, TASL, FAM110A, S100A10, RBFOX2, DLG3, STS, PDIA3, KLC2, SNX22, LTK, PHGDH, BAIAP2L1, GPR18, PYCARD, TM2D2, THYN1, NIPSNAP3B, JAK1, KIAA1958, SLC50A1, CHN1, CDKN3, MYADML2,
MSRB2, TSC22D1, SSX2IP, CORO2A, FAM114A2, WDR83, USP3, BBS2, DLEU1, CCDC127, SLC5A6, CHCHD10, ADNP, KLF10, IL40, NEIL2, ARID2, ATAD5, COQ6, NECAP1, ADK, ARHGAP18, TNFAIP3, ZNF512, NEU1,
SLC39A6, ACAD9, KCNK6, DSTN, IKZF2, SNUPN, DYNLT1, ZNF273, ACADSB, SULT1A1, MCTP2, ATP6V0D1, CTSZ, CCND1, FZD7, RTKN2, INHBE, HBE1, H1-4, NCK2, COL3A1, IL23A, IGLL1, MFSD1, ZNF84,
CLEC7A, CPEB4, RAB20, SLC20A1, FIBP, TIMM29, MYBL2, TMCO6, HEBP1, AHSA1, HPDL, HAGH, AKR1B1, PHF5A, GPX4, NIBAN3, H2AC8, REX1BD, REEP5, ANXA1, ABCA1, KCNK7, POLDIP2, WDR35, HSPA4L
